Gene set: CPC018 ASC 24H-butein-10.0
Species: Homo sapiens
Database: Enrichr library LINCS L1000 Chem Pert
Set type: genes differentially expressed after treatment with a drug or compound
Resource: https://clue.io/

Up-regulated or higher (72):
- ZNF365 (zinc finger protein 365)
- NEMP1 (nuclear envelope integral membrane protein 1)
- CALU (calumenin)
- KAT7 (lysine acetyltransferase 7)
- ZBTB35 (zinc finger and BTB domain containing 35)
- INE1 (inactivation escape 1)
- GUF1 (GTP binding elongation factor GUF1)
- TAFAZZIN (tafazzin, phospholipid-lysophospholipid transacylase)
- LDB3 (LIM domain binding 3)
- ACTL7A (actin like 7A)
- HLTF (helicase like transcription factor)
- WASHC3 (WASH complex subunit 3)
- ADCY9 (adenylate cyclase 9)
- EXOG (exo/endonuclease G)
- FUBP1 (far upstream element binding protein 1)
- GMDS (GDP-mannose 4,6-dehydratase)
- ABHD4 (abhydrolase domain containing 4, N-acyl phospholipase B)
- CNDP2 (carnosine dipeptidase 2)
- AQP1 (aquaporin 1 (Colton blood group))
- H2BC8 (H2B clustered histone 8)
- NOSIP (nitric oxide synthase interacting protein)
- CD209 (CD209 molecule)
- GYS1 (glycogen synthase 1)
- HLF (HLF transcription factor, PAR bZIP family member)
- DUSP11 (dual specificity phosphatase 11)
- MTF2 (metal response element binding transcription factor 2)
- PTK2B (protein tyrosine kinase 2 beta)
- GCAT (glycine C-acetyltransferase)
- ARPC2 (actin related protein 2/3 complex subunit 2)
- CHEK1 (checkpoint kinase 1)
- GABRR2 (gamma-aminobutyric acid type A receptor subunit rho2)
- LSM14A (LSM14A mRNA processing body assembly factor)
- APEH (acylaminoacyl-peptide hydrolase)
- PHGDH (phosphoglycerate dehydrogenase)
- CDC14B (cell division cycle 14B)
- ITGA2B (integrin subunit alpha 2b)
- LILRB3 (leukocyte immunoglobulin like receptor B3)
- ALDOB (aldolase, fructose-bisphosphate B)
- BEX4 (brain expressed X-linked 4)
- CYP2R1 (cytochrome P450 family 2 subfamily R member 1)
- ACAA2 (acetyl-CoA acyltransferase 2)
- PRNP (prion protein (Kanno blood group))
- ENPP1 (ectonucleotide pyrophosphatase/phosphodiesterase 1)
- CAPN10 (calpain 10)
- IPO9 (importin 9)
- NR4A2 (nuclear receptor subfamily 4 group A member 2)
- NTRK2 (neurotrophic receptor tyrosine kinase 2)
- CLDN11 (claudin 11)
- KIAA0319L (KIAA0319 like)
- ASRGL1 (asparaginase and isoaspartyl peptidase 1)
- TMEM230 (transmembrane protein 230)
- MELK (maternal embryonic leucine zipper kinase)
- HSPH1 (heat shock protein family H (Hsp110) member 1)
- ERLIN1 (ER lipid raft associated 1)
- GAPDH (glyceraldehyde-3-phosphate dehydrogenase)
- IL16 (interleukin 16)
- HLA-DRA (major histocompatibility complex, class II, DR alpha)
- IFNA14 (interferon alpha 14)
- ST8SIA3 (ST8 alpha-N-acetyl-neuraminide alpha-2,8-sialyltransferase 3)
- ETHE1 (ETHE1 persulfide dioxygenase)
- SMC1A (structural maintenance of chromosomes 1A)
- SLC19A4P (solute carrier family 19 member 4, pseudogene)
- BCL10 (BCL10 immune signaling adaptor)
- CDHR1 (cadherin related family member 1)
- CGGBP1 (CGG triplet repeat binding protein 1)
- ASIC2 (acid sensing ion channel subunit 2)
- ERAP1 (endoplasmic reticulum aminopeptidase 1)
- BBS4 (Bardet-Biedl syndrome 4)
- BNC2 (basonuclin zinc finger protein 2)
- ECPAS (Ecm29 proteasome adaptor and scaffold)
- CCND1 (cyclin D1)
- CASP1 (caspase 1)

Down-regulated or lower (84):
ABL1, ADRB3, AFF1, AKAP17A, AKAP8L, ALOX5AP, APOA1, APOBEC3A, APOBEC3B, ARMCX6, ARPC4, ATP9A, ATXN2, BATF, BBS10, BFAR, BHLHE40, BIRC2, BMP2K, CATSPERG, CCDC25, CCL8, CD7, CDC14B, CDH2,
CDK2, CEP135, CHN1, CIB2, CLEC5A, CLTA, CNTNAP1, CR2, CTAG2, CYP1A2, DCAF8, DCK, DNAJC9, DRD1, DSG2, DUSP3, ELF4, ENOX2, EP400, EPB41L2, EPS15, FAM53B, FASTKD5, FRK, GFAP,
GHR, GREM1, HPCAL4, ICAM3, IDH3A, LRRC41, MACROH2A2, MAPKAPK5, MFSD1, MINAR1, MRPL24, NAXD, NEU2, NOP14-AS1, NOTCH1, NPAS1, NR2F6, NRSN2, NRTN, NTRK2, P2RY14, P2RY2, PAK4, PSTPIP1, RAB27A,
RANBP9, RBCK1, RPA1, RPL23AP7, SPP1, VENTXP1, ZC3H7A, ZNF83, ZWILCH
